Organism: Homo sapiens
Source: Enrichr library RummaGEO DrugPerturbations 2025
Set type: genes differentially expressed after treatment with a drug or compound
Resource: https://rummageo.com/

Up-regulated or higher (1525):
AACS, AATF, ABCC3, ABI3, ABLIM1, ACAD11, ACCS, ACE2, ACTG1, ACVRL1, ADA, ADA2, ADAM23, ADAMTS12, ADAMTS2, ADCY1, ADCYAP1R1, ADD2, ADGRE2, ADGRE5, ADORA2A, ADORA2B, AFAP1L2, AGAP9, AHNAK2,
AIFM2, AIPL1, AIRE, AJAP1, AK3, AK4, AKAP12, AKIRIN1, ALCAM, ALDH1A3, ALDH1L2, ALDH2, ALDH3A2, ALDOC, ALOX12, ALPL, ALX4, AMER1, AMIGO2, ANK1, ANKRD18A, ANKRD18B, ANKRD29, ANO2, ANO4,
ANO5, ANTXR1, ANXA3, ANXA5, ANXA6, AP1M1, AP2B1, AP2M1, AP3B2, APAF1, APBA2, APBB1, APOBEC3C, APOBEC3D, APOBEC3F, APOBEC3H, ARAP3, ARC, AREG, ARHGAP22, ARHGAP23, ARHGAP30, ARHGAP4, ARHGAP40, ARL10,
ARL4A, ARL4D, ARMCX2, ARMCX3, ARRDC2, ARSI, ARSL, ASB9, ASCL1, ASRGL1, ATAD3C, ATCAY, ATOH8, ATP12A, ATP1A2, ATP1B2, ATP6V1E2, ATP9A, AUTS2, B3GALNT1, B3GALT1, B3GALT5, B3GNT7, B4GALT6, BACE1,
BACE2, BARX1, BBC3, BBS5, BBS9, BCAN, BCAS4, BCAT1, BCCIP, BCKDK, BCL11A, BCL2L14, BCL7A, BCLAF3, BDKRB2, BDNF, BEND4, BEND5, BEX2, BGN, BICD1, BIRC7, BIVM, BLVRA, BMP4,
BMP7, BOK, BRD4, BRD7, BRINP1, BRSK2, BTBD19, BTN2A2, C14orf132, C19orf84, C1QTNF2, C1R, C1RL, C4A, C4B, C5orf63, CA8, CABP1, CACNA1H, CACNA2D1, CACNB1, CACNG8, CADPS2, CALB1, CALR,
CAMK2N1, CAMKV, CAMLG, CAPRIN2, CARD11, CASC3, CAV2, CAVIN1, CAVIN3, CBR1, CBX5, CCDC136, CCDC15, CCDC172, CCDC28B, CCDC3, CCDC60, CCND2, CCNJ, CCNJL, CD177, CD200, CD24, CD44, CD52,
CD79B, CD81, CD82, CD83, CDA, CDC50B, CDCA7L, CDCP1, CDH15, CDH2, CDHR1, CDIP1, CDKN1C, CDON, CDPF1, CDRT4, CEACAM1, CECR2, CELF2, CENPV, CEP85L, CERK, CERS1, CERS6, CFAP92,
CFP, CGAS, CGNL1, CHAC1, CHD6, CHN1, CHRNA3, CHRNB4, CHST1, CHST11, CHST15, CHST3, CHST6, CHST9, CIB2, CIMAP3, CISD3, CKAP4, CKB, CLCN2, CLCN4, CLDN1, CLDN10, CLDN19, CLIC2,
CLIP2, CLIP3, CLIP4, CLSPN, CLSTN1, CLSTN2, CLSTN3, CLU, CMKLR1, CNNM1, CNTLN, COL13A1, COL17A1, COL18A1, COL1A2, COL20A1, COL23A1, COL26A1, COL28A1, COL4A5, COL5A1, COL6A1, COL6A2, COL7A1, CORIN,
CORO6, COX7A1, CPE, CPLX1, CPT1A, CPXM1, CPXM2, CRABP1, CRABP2, CRACR2A, CRCP, CREB3L1, CREB5, CRIP2, CRIPTO, CRIPTO3, CRISPLD1, CRMP1, CSE1L, CSF1, CSH1, CSPG4, CTBP2, CTCFL, CTHRC1,
CTNNBIP1, CTTNBP2NL, CUEDC1, CXADR, CXCL12, CXCL14, CXXC1, CXXC4, CYB5A, CYP1A1, CYP1B1, DBN1, DCLK1, DCLK3, DCP1B, DDAH1, DDX19B, DDX27, DDX52, DDX56, DECR1, DECR2, DENND1C, DENND2C, DENND6B,
DENR, DEPTOR, DES, DFFA, DGCR6L, DGKA, DHCR24, DHRS4, DHRS4L2, DIAPH2, DKK3, DLK1, DMBX1, DMKN, DNAAF3, DNAH11, DNAH2, DNAH8, DNAI3, DNAJA2, DNAJC15, DNAJC8, DNM1L, DNM3, DNMT1,
DNTTIP2, DPH5, DPPA4, DPPA5, DPYSL3, DPYSL4, DQX1, DRAXIN, DRC11, DRD1, DSC3, DSCAML1, DST, DTX3, DUOXA1, DUSP19, DUSP4, DUSP6, DUSP8, DYNC1H1, DYNLT4, DZIP1L, ECH1, ECI2, EDA,
EDARADD, EDIL3, EEF2, EFNB3, EFTUD2, EGFLAM, EGLN3, EGR1, EHD1, EHD2, EHHADH, EIF1AX, EIF2S3, EIF3A, EIF4E3, ELAVL2, ELFN1, ELFN2, ELOVL4, ELOVL5, EMB, EMC10, EML1, ENC1, ENHO,
ENO2, ENPP1, ENPP2, ENPP5, EOMES, EPB41L2, EPDR1, EPHA2, EPHA4, EPHB1, EPHB2, EPHB6, EPHX2, EPHX3, EPHX4, EPPK1, EPS8L2, ERC1, ERC2, ERFE, ERICH5, ERLN, ERVMER34-1, ETV1, ETV4,
ETV5, EXOSC9, F8A1, FABP5, FAHD2B, FAM107B, FAM114A1, FAM162B, FAM171A1, FAM174B, FAM184A, FAM222B, FANCD2, FAXDC2, FBLIM1, FBXL18, FBXO17, FBXO2, FBXO44, FBXW7, FCGBP, FCN1, FDXR, FETUB, FGD4,
FGF1, FGF13, FGF18, FGF19, FGF4, FGFR3, FIBCD1, FIMP1, FJX1, FKBP1B, FLII, FLNA, FLNC, FLRT3, FMN1, FMNL3, FN1, FNDC4, FNDC5, FOSL1, FOXD1, FOXL2, FOXN3, FRAT2, FSTL1,
FUT2, FXR1, FXYD2, FXYD6-FXYD2, FZD2, FZD7, GABARAPL1, GABBR1, GABRA5, GABRB3, GABRQ, GAD1, GAL3ST3, GALNT8, GALP, GAP43, GARIN1B, GAS7, GASK1A, GATA5, GBGT1, GCLM, GDAP1L1, GDF15, GDF3,
GFPT2, GGCT, GGT1, GHRL, GJA1, GJD3, GLG1, GLI2, GLI3, GLIPR1L1, GLT1D1, GLTP, GNAI2, GNG11, GNG4, GNGT2, GNPDA1, GOLGA6L9, GPAT3, GPC3, GPC4, GPNMB, GPR20, GPR27, GPR3,
GPR37L1, GPR55, GPRC5A, GPRC5B, GPRC5C, GPRIN2, GPT2, GPX2, GPX3, GRB14, GRB7, GRIP2, GSDMD, GSG1L, GSPT2, GSR, GSTM1, GUCA1ANB-GUCA1A, GUCY2C, GYG2, H1-3, H2AC11, H2AC4, H2BC1, H3Y1,
H4C15, HACD1, HAP1, HAPLN4, HAS3, HBEGF, HCAR1, HDAC7, HDAC9, HDGFL3, HECW1, HELZ2, HERC2, HEY2, HHIPL1, HHIPL2, HHLA1, HIPK1, HLA-A, HLA-B, HLA-C, HLA-DPA1, HLA-DRB1, HLA-DRB3, HMGA2,
HNMT, HOMER2, HOMER3, HOXA10, HOXA11, HOXA13, HOXA7, HOXA9, HOXB1, HOXB13, HOXB2, HOXB3, HOXD1, HOXD11, HOXD13, HPD, HPGD, HPN, HR, HRH2, HS3ST3A1, HSD3B7, HSP90AB1, HSP90B1, HSPA12A,
HSPA4, HSPB1, HVCN1, HYCC1, HYI, ID1, ID4, IDH3A, IDS, IFFO1, IFI16, IFI27L2, IFIT1, IFIT2, IFIT5, IFITM1, IFITM2, IFITM3, IFNLR1, IFT122, IFT56, IFT57, IGDCC3, IGF2BP2, IGFBP4,
IGFBP6, IGLON5, IL10RA, IL11, IL17RD, IL32, IL6R, ILDR2, INA, INKA2, INPP1, INPP5D, INPP5F, INPP5J, INTU, IQGAP2, IRAG1, IRAG2, IRS1, IRS2, IRS4, IRX3, ISLR, ITGA2, ITIH5,
ITM2A, ITM2C, ITPKB, ITPR2, IVD, JAG1, JAKMIP3, JARID2, JPH1, JPH3, JUN, KAT7, KATNAL1, KATNAL2, KAZN, KCNA5, KCNC4, KCND1, KCND2, KCNG1, KCNH8, KCNJ12, KCNJ14, KCNK1, KCNK15,
KCNK6, KCNMA1, KCNN1, KCNN3, KCNQ2, KCNS3, KDM4A, KDR, KHDC3L, KIAA0040, KIAA0930, KIF17, KIF1A, KIF1B, KIF1C, KIF3A, KIF5C, KIF7, KIFBP, KIRREL1, KITLG, KLC3, KLF7, KLHDC8B, KLHL15,
KLHL4, KLK13, KNG1, KPNA4, KPNA6, KPNB1, KRT17, KRT81, L1CAM, L1TD1, LACC1, LAMC3, LAPTM5, LARP6, LASP1NB, LCK, LDLRAD1, LDLRAP1, LDOC1, LEFTY1, LEFTY2, LFNG, LGALS3BP, LGALS7B, LGI2,
LGI4, LGR6, LHFPL3, LHX1, LHX8, LIMD2, LINGO1, LITAF, LLGL1, LMCD1, LOC102724560, LONRF2, LOXHD1, LPAR1, LPAR3, LPCAT3, LRCH2, LRFN5, LRP3, LRP8, LRRC2, LRRC4B, LRRK1, LRRN1, LRRTM2,
LSG1, LUZP1, LYAR, LYNX1, LYPD1, LYPD6, LZTS3, MAB21L4, MACF1, MACROH2A2, MAD2L2, MAGEB2, MAGED4, MAGED4B, MAGEH1, MAN1A1, MAN1C1, MAOA, MAP1B, MAP1LC3A, MAP3K13, MAP3K14, MAP3K21, MAP4K1, MAP4K2,
MAP7D2, MAPK13, MAPK8IP1, MAPK8IP2, MARCKS, MARVELD3, MASP1, MBD4, MCAM, MDK, MEGF6, MEIOC, MELTF, METAP1, METAP2, MFAP2, MFGE8, MFSD2A, MGST1, MICA, MICAL3, MICOS10-NBL1, MID2, MIEN1, MIER1,
MIMS2, MIXL1, MLEC, MLF1, MLF2, MLLT11, MLXIP, MMP2, MMP24OS, MNS1, MOGAT3, MPP2, MPP3, MPV17L, MRGPRF, MRI1, MRNIP, MRPL51, MSGN1, MSN, MT1E, MT1G, MT1X, MT2A, MTCL1,
MTF2, MTSS1, MUC12, MUCL3, MYH15, MYH16, MYO1D, MYO3A, MYO5A, MYOCD, MYOM3, MYOZ3, NACAD, NANOG, NANOGP8, NAP1L2, NAV3, NCBP3, NCF2, NCR1, NCS1, NDN, NECAB1, NECTIN4, NEFH,
NEFL, NEFM, NES, NETO2, NEXN, NFAM1, NFASC, NGFR, NHLH2, NHSL2, NIBAN1, NID1, NKD1, NKTR, NKX1-2, NKX2-5, NLGN1, NLRP7, NLRX1, NME4, NMNAT3, NMT2, NMU, NODAL, NOP2,
NOPCHAP1, NOS1AP, NOTCH3, NOX4, NPEPL1, NPIPB11, NPPB, NPTX2, NQO1, NR5A2, NREP, NRIP3, NRK, NRN1, NRXN1, NRXN3, NSA2, NSD1, NSUN7, NT5DC2, NTS, NUAK1, NUDC, NUDT11, NXN,
OBSCN, OLFM1, OLFML2A, OLIG2, OPRD1, OR2G6, OR6C75, ORAI2, OSBPL5, OTULINL, OXCT1, P2RY1, PA2G4, PABPC4L, PADI4, PAG1, PALD1, PALM, PALMD, PALS2, PANX2, PAPPA, PAPSS2, PAQR5, PAQR6,
PARM1, PARP12, PARP14, PARP9, PARVB, PARVG, PCBP1, PCDH1, PCDH10, PCDHAC2, PCDHB12, PCDHB16, PCDHB5, PCDHGC3, PCLO, PCOLCE2, PCSK9, PCYT1B, PDE4C, PDE9A, PDGFA, PDHA1, PDLIM1, PDLIM3, PDLIM4,
PDPN, PDZD4, PEA15, PEAR1, PELI2, PELP1, PGBD5, PGGHG, PGM2L1, PGPEP1, PHF21B, PHGDH, PHLDA1, PHLDA2, PHLDA3, PIAS2, PIGL, PIGN, PIK3AP1, PIM2, PIMREG, PIPOX, PLAAT3, PLAAT5, PLAC9,
PLAT, PLAU, PLCB4, PLCG1, PLD4, PLEKHB2, PLEKHG4B, PLEKHG5, PLEKHH3, PLK3, PLK5, PLP1, PLPP5, PLSCR4, PM20D2, PMAIP1, PMEPA1, PMP22, PNKD, PNMA8B, PODNL1, PODXL, POGLUT2, POLE4, POLR1G,
POMC, PORCN, POTEC, POTEF, POTEM, POU2F2, POU2F3, POU3F1, POU5F1, POU5F1B, POU6F1, PPFIBP1, PPP1R14A, PPP1R16B, PPP1R1A, PPP1R1B, PPP1R26, PPP2R2C, PRAC1, PRAF2, PRAP1, PRDM1, PRDM14, PRELID1, PRELID2,
PRELP, PREX2, PRIMA1, PRKAB2, PRKAR2B, PRKCQ, PRKN, PROC, PROCR, PRPF38B, PRPH2, PRRT2, PRRX2, PRSS12, PRTFDC1, PRXL2B, PSAT1, PSD3, PTAFR, PTGFRN, PTGIS, PTGR1, PTH1R, PTK7, PTMA,
PTP4A3, PTPMT1, PTPN12, PTPN13, PTPRD, PTPRN, PTPRZ1, PVR, PXDN, PYCARD, PYGO1, RAB37, RAB39B, RAB3B, RAB42, RAC2, RADIL, RAI1, RAPGEF3, RAPGEF5, RARG, RARRES2, RASA3, RASD1, RASSF3,
RASSF9, RAVER2, RBBP4, RBM20, RBMX, RBP1, RBP4, RBP7, RBPMS2, RCAN2, REEP2, REPS2, RERE, RESF1, RET, REXO2, RFLNB, RFTN1, RGS4, RGS5, RHBDD1, RHBDF2, RHBDL2, RHBDL3, RHOQ,
RIBC2, RIC3, RIGI, RNASE1, RNASET2, RND2, RND3, RNF114, RNF183, RNF43, RORA, RPAP3, RPF1, RPL13A, RPL15, RPL19, RPL23, RPL23A, RPL26, RPL32, RPL39L, RPL41, RPL5, RPL6, RPRM,
RRAD, RRAGC, RRM2B, RRP12, RSKR, RSPH10B2, RSRC2, RTL5, RTP1, RUBCNL, RUMY3, RUNX1T1, RUNX3, RYR2, S100A3, S1PR3, S1PR5, SACS, SALL1, SALL2, SARS1, SAT2, SBK1, SBK2, SBSPON,
SCAMP5, SCARA5, SCARB1, SCCPDH, SCG3, SCGB3A2, SCN4A, SCN4B, SCN8A, SCNN1A, SCRN1, SDC2, SEC31A, SELENBP1, SEMA3B, SEMA3G, SEMA4G, SEMA6A, SEMA6C, SEPTIN3, SEPTIN4, SEPTIN5, SERBP1, SERF1B, SERPINB5,
SERPINE1, SERPINE2, SESN3, SETD5, SEZ6L2, SFRP1, SFRP2, SH2B3, SH2D4A, SH3BGRL3, SH3RF2, SHC2, SHC3, SHE, SHF, SHISA9, SHISAL1, SHMT2, SIMC1, SIRPA, SIX1, SLC10A4, SLC13A4, SLC16A1, SLC16A2,
SLC16A9, SLC17A9, SLC18B1, SLC19A1, SLC19A3, SLC20A1, SLC22A15, SLC22A17, SLC22A25, SLC25A46, SLC29A4, SLC2A3, SLC2A6, SLC38A1, SLC47A1, SLC48A1, SLC4A11, SLC4A1AP, SLC4A3, SLC4A7, SLC52A1, SLC5A3, SLC6A11, SLC6A17, SLC6A6,
SLC6A8, SLC7A1, SLC7A3, SLCO4C1, SLFN12, SLFN13, SLITRK4, SMAD3, SMARCA1, SMARCC1, SMARCE1, SMC1A, SMIM10, SMIM10L2B, SMIM24, SMIM29, SMIM31, SMOX, SNCAIP, SNCB, SNCG, SNN, SNRPN, SNX21, SORBS1,
SORL1, SOST, SOX2, SOX4, SOX7, SOX9, SP140, SP5, SPACA6, SPAG7, SPAG8, SPARC, SPATA13, SPATA20, SPEG, SPINK2, SPINK5, SPIRE1, SPOCK1, SPOCK2, SPRY1, SPRY4, SRPX2, SRRM1, SRRM2,
SRSF11, SRSF12, SSC4D, SSUH2, ST8SIA3, STAB1, STAC, STAC2, STAT3, STAT5A, STAT5B, STEAP1B, STEAP2, STK17A, STK33, STK39, STOM, STOX2, SULF2, SULT1A2, SULT1C4, SUSD2, SUSD3, SVEP1, SYAP1,
SYN1, SYN2, SYN3, SYNGR1, SYT13, SYT14, SYT17, SYT2, SYT6, SYTL4, TAC3, TAC4, TAF7L, TAFA5, TAX1BP1, TBC1D16, TBCA, TBKBP1, TBL1X, TCEA1, TCEA3, TCF7, TCF7L2, TCL1B, TCOF1,
TDRD5, TENM4, TENT5B, TERF1, TET1, TEX15, TFPI2, TGM2, THRA, THY1, TIGAR, TIMP1, TIMP3, TIMP4, TKT, TLCD3B, TLCD5, TLL2, TLR2, TLR3, TLR4, TLR6, TM4SF19, TMEFF2, TMEM108,
TMEM120B, TMEM229B, TMEM232, TMEM35A, TMEM37, TMEM38A, TMEM40, TMEM42, TMEM47, TMEM51, TMEM67, TMEM92, TMEM98, TMT1B, TMTC1, TNFRSF10A, TNFRSF10D, TNFRSF1B, TNFSF15, TNNC2, TOB1, TOMM7, TOP2A, TOX2, TOX3,
TP53I11, TPI1, TPM2, TRAF5, TRDN, TREML1, TRH, TRIB2, TRIM14, TRIM25, TRIM44, TRIM61, TRIM63, TRIML2, TRNP1, TRO, TRPV4, TSC22D3, TSHZ2, TSPAN11, TSPAN18, TSPAN2, TSPAN33, TSPO, TSTD1,
TTC19, TTC39C, TTF2, TTLL6, TTLL7, TUB, TUBA1A, TUBB2A, TUBB2B, TXLNG, TXN2, TXNDC15, TXNIP, UBA52, UBE2L5, UBN2, UBTD1, UBXN11, UBXN7, UCHL1, UCP2, UGCG, UGT3A2, UNC119B, UNC13A,
UNC45B, UNC5B, UNC5D, UPB1, UPF3B, UPP1, USP11, USP44, USP48, USP51, USP53, UST, UTF1, UTP11, VAMP5, VASH2, VCAN, VCL, VEGFB, VENTX, VIM, VRTN, VSIG10L, VSNL1, VWCE,
WARS1, WDR47, WDR55, WFIKKN2, WHRN, WIPF3, WIPI2, WNK3, WNT3, WNT5B, WSB1, WSCD1, WWP1, XKR6, XPC, YBX3, YWHAB, YWHAG, ZBTB39, ZC3HAV1, ZCCHC10, ZDHHC8, ZDHHC9, ZFP36L2, ZFP57,
ZFP82, ZFYVE9, ZIC2, ZIC3, ZIC5, ZIK1, ZMAT3, ZNF106, ZNF121, ZNF134, ZNF135, ZNF136, ZNF154, ZNF175, ZNF197, ZNF208, ZNF22, ZNF234, ZNF257, ZNF286A, ZNF300, ZNF334, ZNF35, ZNF354C, ZNF419,
ZNF423, ZNF462, ZNF483, ZNF486, ZNF488, ZNF492, ZNF502, ZNF512, ZNF518B, ZNF548, ZNF549, ZNF550, ZNF560, ZNF585B, ZNF597, ZNF605, ZNF608, ZNF609, ZNF618, ZNF619, ZNF625, ZNF626, ZNF649, ZNF66, ZNF660,
ZNF667, ZNF676, ZNF681, ZNF682, ZNF711, ZNF718, ZNF729, ZNF732, ZNF773, ZNF793, ZNF821, ZNF827, ZNF829, ZNF844, ZNF853, ZNF883, ZNF91, ZNF93, ZNF98, ZNFX1, ZRANB2, ZRSR2, ZSCAN10, ZSCAN18, ZSWIM6

Down-regulated or lower (1572):
A4GALT AAK1 AASDHPPT ABCA2 ABHD11 ABHD17A ABHD5 ABLIM2 ABT1 ACER3 ACKR2 ACOX1 ACTN1 ACTN4 ACTR1B ACTR2 ACTR3 ACTR6 ACY1 ADAM28 ADAM8 ADAM9 ADAMTS3 ADAP2 ADD1
ADGRG1 ADI1 AEBP2 AFAP1L1 AFDN AGA AGAP1 AGAP2 AGGF1 AGPAT1 AGPAT5 AIF1L AK2 AK7 AKAP11 AKR1B1 AKT1 AKT2 AKT3 AKTIP ALAD ALDH5A1 ALG11 ALG3 ALG5
ALG9 ALKBH2 ALPG ALPK3 ALPP ALX1 AMDHD2 AMOTL2 ANAPC13 ANKH ANKRD31 ANKRD49 ANKRD6 ANP32A ANP32B ANPEP ANTKMT ANXA11 ANXA2 ANXA8L1 ANXA9 APEH APLP2 APMAP APOBR
APOD APOL4 APRT ARF4 ARHGAP10 ARHGAP18 ARHGAP28 ARHGEF17 ARID3A ARK2C ARL11 ARL6IP1 ARL6IP5 ARMC8 ARPC1B ARPC5 ARPIN-AP3S2 ARRDC1 ARSK ARV1 ASAP1 ASB13 ASCL2 ASF1A ASMT
ASPM ATAD2 ATF6 ATG10 ATG12 ATMIN ATP11C ATP1B3 ATP2C2 ATP5F1A ATP5F1D ATP5F1E ATP5MC1 ATP5MC2 ATP5ME ATP5MJ ATP5MK ATP5PD ATP5PF ATP6AP1 ATP6V0E1 ATP6V1A ATP6V1B1 ATP6V1B2 ATP6V1C2
ATP7B ATP8B1 ATRAID ATXN7 B2M B3GALT6 B3GNT2 B4GALT1 B4GALT3 B4GALT4 BAD BAG1 BASP1 BATF BCAT2 BCL2 BCL9L BEX4 BHLHE41 BIN2 BIRC2 BKGD BLOC1S4 BLOC1S5 BMF
BNIPL BORA BPNT2 BRCA2 BRD3 BRICD5 BRME1 BTBD9 BTG1 BZW1 C10orf71 C11orf52 C14orf180 C15orf61 C18orf32 C19orf47 C1D C1GALT1C1 C1orf105 C1orf198 C1orf21 C1orf56 C1QTNF3 C21orf58 C2orf72
C5orf22 C6orf120 C6orf132 C6orf52 C6orf89 C8G C8orf82 C9orf40 CA12 CAB39L CACYBP CALM1 CAMK2N2 CAND1 CANX CAPN12 CAPN2 CAPN6 CAPRIN1 CARHSP1 CARM1 CASKIN1 CASKIN2 CASP14 CASP4
CBX3 CBX4 CCBE1 CCDC125 CCDC169-SOHLH2 CCDC25 CCDC51 CCDC59 CCDC88C CCNB1 CCND3 CCNG2 CCNI CCNO CCNT1 CCNY CCT2 CCT5 CD164 CD276 CD320 CD47 CD55 CDC25B CDC42EP3
CDCA4 CDCA7 CDH18 CDIPT CDK19 CDK2 CDK4 CDK7 CDKN1B CDKN2A CDKN2C CEBPA CEBPD CELSR1 CENATAC CENPB CENPE CENPM CENPP CENPX CEP126 CEP131 CEP162 CEP55 CEP57
CEP72 CFAP210 CFAP68 CFAP73 CFAP97 CFL2 CHCHD10 CHCHD7 CHD7 CHEK2 CHGA CHKB CHML CHMP1B CHMP2B CHMP4B CHRAC1 CHRM5 CHTOP CHURC1 CIAO2B CIDEB CIMIP2A CISD2 CITED2
CITED4 CKAP2 CKLF CLDN4 CLIC3 CLMP CLNS1A CLPP CLPTM1L CLTC CMC1 CMTM4 CMTM6 CMTM8 CMYA5 CNDP2 CNOT2 CNOT7 CNRIP1 COA5 COA6 COG3 COL12A1 COL21A1 COL4A2
COL5A2 COL9A3 COLEC11 COLEC12 COMMD3 COMMD3-BMI1 COMMD6 CORO1B CORO2A COX20 COX5B COX7C COX8A CPM CPZ CRACDL CREBL2 CRLS1 CRTC3 CRYBA2 CRYBG2 CRYL1 CSAG1 CSAG2 CSAG3
CSF1R CSF2RA CSTB CT45A5 CTAGE1 CTDSPL CTNND1 CTSC CTSF CTSH CTSV CTSZ CTTNBP2 CUEDC2 CUL4B CWC15 CXorf49B CYB5R1 CYB5R3 CYBC1 CYP11A1 CYP19A1 CYP2C18 CYP2U1 CYRIA
CYRIB CYSTM1 DAB2 DAG1 DBI DCAF6 DCBLD1 DCTD DDB1 DDIT4L DDTL DDX3Y DEGS2 DENND1A DERA DERL1 DHFR DHRS12 DHX34 DIRAS3 DIS3 DLAT DLC1 DLEC1 DLX3
DLX4 DLX5 DLX6 DMRTA2 DNAAF11 DNAI1 DNAJC25-GNG10 DNASE1L1 DNMT3L DNPEP DNPH1 DOCK9 DPAGT1 DPEP2 DPEP3 DPF3 DPH7 DPM3 DROSHA DSC3 DSG2 DSTN DTD1 DTX4 DUS3L
DUS4L DUS4L-BCAP29 DUT DYNLL2 DYNLRB2 DYNLT3 DYRK1A E2F1 E2F2 EBAG9 ECHDC1 EDNRB EEA1 EED EEF1B2 EFHD2 EFNA1 EGFL8 EGFR EIF1AY EIF3H EIF4A3 EIF4E EIF4G2 EIF5AL1
EIPR1 ELAC1 ELMO1 ELOVL6 EMD EML5 EMP2 ENG ENOPH1 ENOSF1 ENPEP ENPP6 EPAS1 EPB41L3 EPHB4 EPS8 EPX ERAP1 ERC2 ERG28 ERLIN2 ERMARD ERO1A ERVW-1 ESD
ETFA ETS2 ETV6 EVI5L EVL EXOC3 EXOSC8 EZH2 F11R FAF1 FAM111B FAM120A FAM120AOS FAM156A FAM161B FAM174C FAM199X FAM76B FAM78A FAM89A FAM90A1 FANK1 FAT2 FBXL15 FBXL16
FBXL3 FBXL8 FBXO25 FBXO4 FBXO41 FBXO5 FBXO9 FBXW5 FCGR1A FDFT1 FDX1 FERMT1 FEZ2 FHL2 FIGN FLVCR2 FNDC10 FNIP2 FOLR2 FOSL2 FOXG1 FOXP4 FOXRED2 FRAS1 FREM2
FRRS1 FRS2 FSAF1 FSCN3 FSTL3 FTCDNL1 FTH1 FUCA2 FUOM FURIN FYB1 FZD1 FZD6 G2E3 GAB2 GABRE GALNT1 GALNT11 GALNT3 GAS2L3 GAS6 GATA2 GATA3 GATA6 GATC
GCA GCC1 GCM1 GCSH GDPD3 GFUS GGTA1 GJA5 GKN1 GLB1 GLE1 GLYAT GM2A GNB4 GNS GON7 GOPC GPAA1 GPCPD1 GPD2 GPHN GPR180 GPR37 GPR78 GPR83
GPX4 GRAMD1C GRAMD2A GRB2 GREB1L GREM2 GRHL1 GSE1 GSK3B GTF2F2 GTF3A GTSF1 GUCY1A2 GUK1 GULP1 GXYLT1 H1-0 H1-10 H2AC21 H2AC6 H2AX H2AZ1 H2AZ2 H2BC15 H3-3B
H3-5 HACD2 HAVCR1 HDAC2 HDGF HEMK2 HEPHL1 HERPUD1 HES4 HEXB HEY1 HGSNAT HIC2 HIKESHI HINT1 HLA-DRB3 HMBS HMCES HMGA1 HMGB1 HMGB2 HMGCR HMMR HNRNPA2B1 HNRNPAB
HNRNPC HNRNPF HNRNPK HNRNPU HNRNPUL2 HOMER1 HOMEZ HOOK1 HOOK2 HOOK3 HOXB4 HOXC13 HOXC6 HOXC9 HPCA HPDL HPS1 HPSE2 HRNR HS3ST3B1 HSD17B1 HSD17B11 HSD17B4 HSF1 HSF2BP
HSPA1A HSPE1 HSPH1 HTATIP2 HTR2C HTRA4 IARS2 ICMT IDH2 IKZF2 IL17D IL18BP IL36RN IL6ST ILF2 IMMP2L IMPA2 IMPACT INAVA INF2 ING3 INIP INPPL1 INSIG1 INSL4
INTS6 IQCB1 IQGAP1 IQSEC1 IRAK4 IRX2 IRX4 ISM2 ISX ISY1-RAB43 ITGA5 ITGA6 ITGB4 ITGB5 ITM2B ITPA ITPRIPL2 ITSN1 JAG2 JDP2 JTB JUP KANK4 KANTR KARS1
KAT14 KBTBD3 KBTBD7 KCNH5 KCNJ13 KCTD12 KDM5D KHDC1L KHNYN KHSRP KIF20B KLF6 KLHDC10 KLHL2 KLK6 KMO KRCC1 KRR1 KRT19 KRT24 KRT8 LAGE3 LAMA1 LAMB1 LAMP2
LCNL1 LCORL LDAH LDLR LEPROT LGALS12 LGALS16 LGR4 LHFPL6 LHX4 LIFR LIMA1 LLPH LMAN1 LMAN2 LMBRD1 LMBRD2 LMNA LMNTD2 LMO1 LMO4 LNPK LNX1 LONP1 LPCAT1
LPCAT2 LPIN1 LRATD1 LRCH1 LRFN1 LRP2 LRPAP1 LRRC14 LRRC45 LRRC58 LRRC61 LRRC63 LRRC8B LRRFIP1 LSM14A LSM8 LTBP1 LUM LY6E LY6G6C LY6L LYN LYPD2 LYPLA1 MACROD2
MACROH2A1 MAF1 MAGEA12 MAGEA2 MAGEA3 MAGEA6 MAGEA8 MAGED1 MAIP1 MAL2 MAMDC4 MAN1A2 MAN1B1 MAN2A1 MANF MANSC1 MARCHF6 MARCHF9 MARK2 MBLAC2 MBNL2 MBNL3 MCIDAS MCM5 MCM6
MCTS1 MCUB MDH2 MECR MED12L MED17 MED4 MEIG1 MEIS2 MEST METRNL MFAP5 MFHAS1 MFSD6 MGAT4A MGLL MGMT MGST3 MICOS13 MISFA MKI67 MKKS MMP14 MMP19 MMUT
MNX1 MOB3B MOB4 MON1B MON2 MORC4 MORF4L1 MORF4L2 MPO MPP7 MPPE1 MPZL1 MRFAP1 MRFAP1L1 MRPL13 MRPL24 MRPL3 MRPL36 MRPL47 MRPL53 MRPL58 MRPS21 MRPS22 MRPS31 MRPS33
MSL2 MSLN MSX2 MTHFD1L MTHFD2L MTMR1 MTMR2 MTMR6 MTRF1 MTRF1L MTUS1 MTUS2 MUC1 MUC15 MUSK MXRA7 MXRA8 MYCBP2 MYD88 MYH9 MYL11 MYL12A MYL12B MYO1F MYO5B
MYO7A MYOF MYRIP MZT1 MZT2A MZT2B N4BP2L2 NAA50 NADK2 NAGK NAP1L1 NAPRT NAV1 NBPF1 NBPF10 NBPF14 NBPF15 NBPF20 NBPF8 NCAM1 NCAPG NCAPH2 NDC80 NDFIP2 NDUFA1
NDUFA11 NDUFA13 NDUFA5 NDUFA6 NDUFA8 NDUFAF3 NDUFAF8 NDUFB4 NDUFB5 NDUFB8 NDUFS6 NDUFV3 NEDD1 NEK3 NEK9 NEMP2 NEURL1 NEURL3 NFKB1 NFKBIA NHERF1 NHLRC3 NKAPD1 NKD2 NLRP2B
NLRP4 NMRAL1 NMRK1 NNT NOP10 NOP56 NOP9 NOX1 NPC2 NPEPPS NPFFR2 NPIPA3 NPM1 NPNT NPPC NPRL3 NR1H3 NR2F1 NR2F2 NR4A2 NR6A1 NRIP1 NSFL1C NT5C NT5C2
NT5DC1 NUCB2 NUCKS1 NUDCD2 NUDT18 NUDT22 NUDT8 NUFIP1 NUP107 NXPH3 NXT1 OAZ1 OBI1 OCIAD1 ODAM OGFOD3 OLR1 OPN3 OR8A1 OSBPL10 OSBPL11 OSTF1 OTULIN OXLD1 PABPC4
PAGE4 PAIP1 PAK4 PAOX PAPOLA PAQR8 PARD3B PARP8 PAWR PAXX PCK2 PCLAF PCSK6 PDCD6IP PDE12 PDE4DIP PDGFRL PDIA3 PDPK1 PDS5B PDSS2 PEBP1 PEG3 PERP PET100
PET117 PFKL PFKP PGAM4 PGCKA1 PGF PGLS PGP PHF13 PHKB PHLDB2 PHPT1 PHYKPL PI4K2B PICALM PIEZO1 PIGF PIGU PIKFYVE PIP4P1 PIP5K1B PITX1 PITX2 PKIA PKIB
PKLR PKP4 PLA2G12B PLBD1 PLEK2 PLEKHA6 PLEKHF1 PLGLB1 PLIN4 PLK1 PLXDC2 PLXNA2 PLXND1 PMEL PMS2 PNPLA8 PNPO POLK POLR1D POLR2E POLR2F POMP POPDC3 POTEE POTEI
PPA2 PPARG PPCS PPHLN1 PPIE PPIL2 PPM1L PPP1CA PPP1CB PPP1R12A PPP1R13B PPP1R14B PPP1R3B PPP1R3D PPP1R9B PPP2R3B PPP2R3C PPP2R5E PPP3CA PPT2 PRAME PRC1 PRIMPOL PRKAR1A PRKCSH
PROM2 PROSER1 PRPF19 PRSS16 PRSS8 PSD4 PSMA7 PSMB4 PSMB5 PSMC1 PSMC2 PSMD5 PSMD7 PSMG1 PTBP3 PTER PTGDS PTGES PTGR3 PTK2B PTN PTPN18 PTPRA PTS PURA
PUS7L PWWP2B PWWP3B PXDC1 PXDN PXMP4 PYCR3 QKI QNG1 RAB11FIP1 RAB11FIP4 RAB14 RAB25 RAB2A RAB33B RAB3IP RAB40B RAB5A RAB6A RAB6D RABL3 RABL6 RAD21 RAD23B RAD51C
RAP1B RAP1GDS1 RASGRF1 RASSF2 RASSF7 RB1 RBBP8NL RBCK1 RBKS RBM26 RBM3 RBM47 RBMS1 RBPMS RDX REEP1 REEP5 RELL1 RER1 RETREG1 RFC3 RFK RFXANK RFXAP RHOU
RIN3 RIOX2 RIPK1 RMI2 RNASEH2B RNASEH2C RNF126 RNF128 RNF149 RNPEP RNPEPL1 ROMO1 RPIA RPL15 RPL18 RPL21 RPL22 RPL27A RPL31 RPL37 RPL39 RPL7A RPLP0 RPLP1 RPS10-NUDT3
RPS12 RPS13 RPS15A RPS16 RPS18 RPS19 RPS19BP1 RPS2 RPS21 RPS26 RPS27 RPS27A RPS28 RPS29 RPS3 RPS4X RPS4Y1 RPS7 RPSA2 RPTOR RRM2 RRP7A RTKN2 RTN4 RUMY1
RUMY2 RUNX1 RUVBL1 RWDD2B RXRA RXYLT1 S100A10 S100P S1PR2 SAP30 SAPCD2 SATB1 SAYSD1 SCAMP2 SCAPER SCD SCRN2 SCUBE3 SDCCAG8 SDHA SDHC SDK1 SEC11A SEC14L3 SEC14L4
SELENOH SELENOT SEPHS2 SEPTIN11 SEPTIN14 SEPTIN2 SERF2 SERPINB1 SERPINB9 SERTAD4 SET SETBP1 SFTPA2 SGO2 SGPP1 SH3BGRL2 SH3BP5 SH3GL1 SH3GL3 SH3GLB2 SH3KBP1 SHD SHISA5 SIAE SIGMAR1
SIVA1 SKA2 SKOR1 SLAIN1 SLC10A3 SLC12A2 SLC12A3 SLC12A9 SLC16A3 SLC1A5 SLC20A2 SLC25A1 SLC25A10 SLC25A15 SLC25A21 SLC25A23 SLC25A36 SLC25A37 SLC25A38 SLC25A5 SLC27A6 SLC28A3 SLC29A1 SLC29A2 SLC29A3
SLC30A9 SLC33A2 SLC35A1 SLC35A4 SLC35A5 SLC35B3 SLC35E2B SLC35E3 SLC35F5 SLC38A1 SLC38A10 SLC39A4 SLC39A8 SLC41A3 SLC44A2 SLC44A4 SLC49A4 SLC52A2 SLC66A2 SLC6A15 SLC6A19 SLC7A2 SLC7A4 SLC7A7 SLCO4A1
SLX1A SMAGP SMAP1 SMARCA2 SMDT1 SMIM1 SMIM14 SMIM19 SMPD2 SMTNL2 SNAP29 SNAPC5 SNRNP25 SNRPB2 SNRPG SNX10 SNX14 SNX18 SNX4 SNX5 SNX9 SOCS6 SORBS3 SORD SOX12
SP6 SPART SPATS2L SPCS3 SPDL1 SPINT2 SPMIP8 SPOP SPRYD7 SPTLC1 SPTSSA SQLE SRC SRD5A3 SREBF2 SRPRB SRSF2 SRSF3 SRSF5 SRSF7 SRSF8 SSBP3 SSNA1 SSR4 ST3GAL1
ST3GAL6 STAG2 STAG3 STARD10 STAT6 STBD1 STC2 STEAP1 STK16 STRN STT3B STX7 STXBP1 STYXL2 SUB1 SUCLG2 SUGT1 SULT1A1 SUMO2 SUN2 SUSD1 SUV39H1 SVIP SYNE2 TACC1
TACR1 TAF12 TAF1D TANC2 TAOK3 TATDN1 TBC1D20 TBC1D4 TBC1D5 TBC1D7 TBL1XR1 TBX18 TBX2 TC2N TCAF1 TCEAL1 TCEAL4 TCEAL9 TCF7L2 TCFL5 TDRP TEAD3 TEDC2 TEF TENM3
TET2 TET3 TFAP2A TFAP2C TFDP2 TFEB TFF1 TGOLN2 THAP11 THAP2 THAP7 THEM6 THOC7 THOP1 THRB THSD7A THUMPD2 TIMM10 TIMM8B TIMM9 TIMMDC1 TIMP2 TINCR TINF2 TIPIN
TKFC TLE1 TLE5 TLK1 TM2D2 TMBIM4 TMCC3 TMCO1 TMED10 TMED2 TMED7 TMED7-TICAM2 TMEM106C TMEM138 TMEM139 TMEM164 TMEM170B TMEM179B TMEM18 TMEM185B TMEM191B TMEM191C TMEM223 TMEM230 TMEM267
TMEM38B TMEM45B TMEM52B TMEM54 TMEM59 TMEM62 TMEM94 TMEM9B TMLHE TMOD3 TMPRSS13 TMPRSS2 TMPRSS4 TMSB10 TMTC4 TMX1 TNFSF10 TNIK TNNT3 TNXB TOM1 TOMM22 TOR1AIP2 TOX4 TPD52L1
TPGS2 TPM1 TPRA1 TPT1 TRABD2A TRADD TRAPPC5 TRAPPC9 TRERF1 TRHDE TRIM13 TRIM4 TRIM6-TRIM34 TRIML1 TRIO TRIOBP TRMT112 TRPM1 TRPM2 TSC22D1 TSEN34 TSHZ1 TSLIG3B TSPAN14 TSPAN4
TSPAN5 TTC12 TTC7A TTC9 TUBA3C TUBB UBALD2 UBE2A UBE2E2 UBE2J1 UBE2J2 UBE2S UBE2T UBL3 UBL4A UBL5 UCHL3 UFL1 UFM1 UMPS UNC50 UNC93A UPK2 UQCC5 UQCR11
UQCRFS1 USP40 USP46 USP47 USP9Y UTY UXT VAPA VDAC3 VGLL1 VGLL3 VIL1 VMA21 VNN2 VPS28 VPS29 VPS36 VPS37B VPS4B VPS72 VSIG2 VWA1 WDR45 WDR64 WDR76
WDR89 WLS WNT10A WNT11 WNT6 WNT7B WWC1 WWC3 XAGE2 XAGE3 XYLB XYLT1 YAF2 YAP1 YDJC YEATS4 YIPF2 YTHDF1 YTHDF2 YWHAH ZBTB7A ZC3H13 ZC3H15 ZCCHC3 ZCRB1
ZCWPW1 ZDHHC14 ZDHHC24 ZFP36L1 ZFP91 ZFY ZHX1 ZMYND11 ZNF148 ZNF165 ZNF280A ZNF341 ZNF367 ZNF395 ZNF428 ZNF436 ZNF512B ZNF783 ZNF800 ZNG1C ZNRD2 ZNRF1

Gene set: GSE216043 10 V 9 CISPLATIN HUMAN
Study: GSE216043
